# CRCGN015_MCF10A_48H:K21

Organism: Homo sapiens
Source: Harmonizome dataset Carcinogenome Chemical Perturbation Carcinogenicity Signatures
Set type: small molecule perturbation
Association: gene-small molecule perturbation associations by differential expression of gene following small molecule perturbation
Measurement: gene expression by L1000 assay

kynurenic-acid 11.51 um perturbation at 48 h in MCF10A (Carcinogenome)

Increased expression (18):
- STK10 (serine/threonine kinase 10)
- HYOU1 (hypoxia up-regulated 1)
- NOL3 (nucleolar protein 3)
- AGL (amylo-alpha-1,6-glucosidase and 4-alpha-glucanotransferase)
- TLK2 (tousled like kinase 2)
- PPP1R13B (protein phosphatase 1 regulatory subunit 13B)
- UPP1 (uridine phosphorylase 1)
- PAF1 (PAF1 component of Paf1/RNA polymerase II complex)
- RFNG (RFNG O-fucosylpeptide 3-beta-N-acetylglucosaminyltransferase)
- TIMP2 (TIMP metallopeptidase inhibitor 2)
- TRAPPC6A (trafficking protein particle complex subunit 6A)
- RUFY1 (RUN and FYVE domain containing 1)
- ARL2BP (ARF like GTPase 2 binding protein)
- LRPAP1 (LDL receptor related protein associated protein 1)
- ZNF354A (zinc finger protein 354A)
- GUSB (glucuronidase beta)
- ANGPT2 (angiopoietin 2)
- DNMT3L (DNA methyltransferase 3 like)

Decreased expression (18):
PSMD10, CD44, ZBTB35, PLK2, ISOC1, BBOF1, ATG4A, SYT2, MT2A, HS1BP3, PADI1, MRPS2, TPPP3, KCNS1, TBP, AZIN2, BRD3, SETD5
